# BRAF knockdown 96h HA1E

Organism: Homo sapiens
Source: Enrichr library L1000 Kinase and GPCR Perturbations
Set type: genes differentially expressed after knockdown, knockout, mutation or overexpression of the named gene
Resource: https://clue.io/

Up-regulated or higher (300):
LRRC3, TCF20, VEZT, MAPRE3, TAOK2, COBLL1, PTPRS, SEMA3F, MCF2, LOC100129648, PROSER1, RAB3A, NKX2-5, BLCAP, NPAS2, ACOX1, ZCCHC10, WFS1, ZBTB40, SLC4A5, ICAM5, CHAF1A, DDX47, BRINP2, BAG4,
PPARA, MADD, PRKAR1B, AAK1, CLUHP3, CFTR, SPHK2, FAS, UBFD1, MGAT3, SLC1A4, RGS12, C2CD2, NFS1, GK3, RIBC2, SPPL2B, MAP3K9, HDHD3, BRAF, RABEP2, NR5A1, GIPC2, BAIAP2L2, CD209,
ESRRA, BMP3, COQ8A, ANKS1B, CFAP410, TMEM94, MAP3K13, DTNB, RAB11FIP2, ADCK2, ARL15, GP6, NPHP4, ARVCF, TLR4, GPC1, MEPE, ATXN2L, NAT8B, PAK5, SELL, ZNF609, CAMSAP1, TMEM63A, ZNF787,
DR1, RALGPS1, PSD, ZFP36L1, DCAF7, ACO2, SNPH, RFC4, TRPV5, SLC2A4, HOXC13, LRRC23, TMC7, PCDHA10, CREBZF, ETV6, ST3GAL2, SLC6A6, GHR, OCLN, FAABTP, HAUS3, DHX30, DOT1L, PIGF,
PROS1, NBR2, RGR, SS18L1, HOXA3, SLC6A9, HOXB9, NECAB3, STXBP6, C1QTNF1, SHH, TONSL, COXFA4, SUGP2, TRIM15, GRM8, SLC26A6, SCN1B, UNC93A, CHRNA2, SAP130, FLJ20712, DDO, GRIK5, FRK,
DOCK5, QRICH1, GNB5, ABR, NCAPH2, LMTK2, NIPAL3, CLCN2, B3GALT5, SBF1, LYRM9, ZNF355P, CRHBP, ADRB2, DOCK9, ZNF446, NEUROD4, PRUNE1, ERCC3, MAPK4, EML2, HNF4G, GFRA2, RIMS2, PIAS4,
ZNF205-AS1, MIA2, MYO1A, KXD1, STAM2, UBR7, KNTC1, ANKH, BAZ2A, SRSF10, C3orf36, PIDD1, RAD51AP1, LOC440792, LHX5, DNAJC15, GRM1, SYNJ2, GNAT3, FAM182A, PF4V1, SP1, WSB2, XRCC1, NAB1,
SFI1, PTMS, ERBB3, CENPT, CDS1, WHRN, SIRT5, GIPR, DUX1, DNAJC3, ARID3A, LRRC19, PDE4DIP, ADGRD2, ZBTB7A, AGAP2, DHX8, PPFIA3, FRMD4B, TRIM29, SLC23A2, PAK1, FBXO22, CSTA, TNFRSF25,
ZNF75D, TTC12, LFNG, EXTL1, TBC1D22A, PIK3R3, TTC22, KIAA0319L, MEGF6, DYNC2LI1, MACO1, FAM186A, SH3TC2, PLCH2, CYP11B2, IDUA, PLEKHG6, SLC12A4, GJC2, ZCCHC14, PDS5B, PPP5C, BBC3, AKAP5, WDR59,
SYNJ1, ZC3H12A, MAFB, CCDC186, TAF4, RUNDC3B, MEF2D, GORASP2, OGFR, TRAK2, ST3GAL5, ZNF467, C1orf216, CHRNA6, SNX15, HS3ST3B1, SCRN3, FANCA, ADH6, BMAL1, CIC, CCDC33, CAPN11, PCYT1A, WRNIP1,
MAPK11, FAM182B, LAMA1, HTT, PRMT8, SLC18A3, GTPBP1, DNMT1, SH3BP1, CAPN10, RAI1, KIF24, TIAM1, EPO, RFXAP, ADCY9, SOX30, RBL2, CLEC1B, SART3, TICAM1, SMOX, MR1, DUX4L8, WWC3,
ACVR1B, PRICKLE3, TRAIP, TGFBRAP1, SUCLA2, RNASEL, UGT2B15, CEP131, VCPIP1, TNS4, AGPAT3, PGP, EPN1, NCOA2, KIF16B, AMH, IKBKE, NOP14-AS1, ZBTB7C, VHL, XIAP, INPP4A, DRD2, FLJ13224, TBC1D30

Down-regulated or lower (300):
TNFRSF9, RPL13, CEACAM3, TUB, IL12RB1, TEC, CIZ1, CYP2A7P1, VTI1B, RPL19, CINP, NCLN, GH2, COPE, HCRT, ZSCAN12, RPS14, TCL6, CD63, PYGO1, KDM8, SCAND2P, LPAL2, SEC14L4, FAM120A,
BCL2, DDAH1, MRPS12, GH1, DCAKD, PSG11, CCN1, RPL36A, RPS6, ADISSP, CCN2, TGIF2, HUNK, CCIN, DOCK6, ZNF142, PRR34, RPL35, GNAI3, LAMA4, B9D1, WNT16, NUP88, PKD2L1, LOC100131298,
OR1F2P, ETV2, MYH13, ELAC1, ERCC6L, CRISP1, STAT5A, SPACA1, MAGOH2P, COL19A1, CLCN1, RPS7, RPL24, NPAS3, CDK20, OGA, FAM32A, MMP26, HTR1D, AVL9, NOL10, BCAN, RPL12, ANXA2P3, EXOSC2,
MTNR1B, ERICH1, PADI4, BTBD7, PHF2, SCNN1G, IGLV6-57, GMEB2, RPL17, NDUFA9, ZNF493, ZNF550, SENP3, CCT5, PKD2L2, RPS27, GNL3LP1, FZR1, THOC5, NVL, MKRN3, CDK12, GABRR2, IKZF2, IL3,
CDKL5, MSH4, ZKSCAN5, PCDHA5, RPL27, ADAM20, HABP4, TSPY1, MAP7D3, GLP1R, DDX49, ZNF236, KCNMB3, TMEM238L, IL9, RAB7A, TTC21B, ACKR2, GPR45, HACD3, SOX15, PRY, KLF12, CCDC7, MAU2,
KCNAB3, KDM4C, NMT1, FCN2, ZDHHC6, SPAG8, CD28, TRBC2, RPAIN, TOP3A, BBS7, FSHB, LOC100131510, SLC13A4, EXOSC1, HNRNPA3P1, CEP162, TEX13B, OR1F1, SPATA31C2, AMOT, DNAJC13, SARDH, SLC14A2, EIF3M,
MOS, GPR50, ALLC, CLTA, ICE1, PIK3C3, OR52A1, APBA1, JPH2, RPL23A, EXOG, OPRM1, CEACAM21, CUBN, ZNF177, VPS53, ART1, RAB3IL1, UBA52, CWF19L1, TRGV5, DNAJB12, POLB, DDX51, GPR75,
RPS3A, DNAH2, GABRG3, MLLT10, FGF22, MDFI, NRG2, HMGB3P1, NDUFAF5, IKZF4, PPP4R2, RFTN1, CSRP1, TRMO, MTOR, SPAG11B, RPL35A, DCAF13, KIAA1661, XCR1, KSR1, TTLL5, IGHV5-78, KCNC3, PRKD1,
PHAF1, ZIC4, GFER, CRHR2, UBE2D4, HUWE1, RPL10A, AMELY, CST8, GTF2A2, MED27, DMRT1, HOXD9, FBXL8, DNAJC24, CCDC85B, CNDP2, RPL7, CEP97, CCL13, PXDN, LINC01558, TMPRSS5, FOXC2, CRYGD,
RND3, RPS15A, SETD4, RPL32, BORCS8, RPS13, KRT3, GAS8-AS1, SUGP1, LRRN2, RPL5, EIF4G2, BEAN1, CHRNA10, MGAT5, HCRTR1, GDF11, RPLP0, CDK7, HNRNPC, MMP25, LOC100507164, SENP5, KIR3DX1, ATP2B4,
AKAP4, BTRC, ZNF510, PCYT1B, DDX28, ATAD5, HERC4, OTUD7B, PIK3R4, OCLM, URB2, HOXD10, RXFP3, RPS16, OPRL1, AVPR2, FOXP3, CADM4, CHUK, ZNF280A, MTMR8, GADD45GIP1, MBL1P, GPR52, GYG1,
TAS2R7, KCNQ3, ADCYAP1R1, ASMT, CDH7, MRPS18C, DYRK1B, LAX1, GPR31, LY6G6E, TASOR2, PAK4, EXT1, RPL23, HLA-DOA, ID2B, PPIEL, ST20, GRM6, PHF8, LBX1, ANXA2P1, AGRP, KRT38, KLF8
